Organism: Mus musculus
Source: Enrichr library RNAseq Automatic GEO Signatures Mouse
Set type: genes differentially expressed between conditions of a GEO RNA-seq study

Up-regulated or higher (250):
Prkar1a, H2bc6, Igf1r, B3galt2, Dnmt1, Prlr, Egr1, Aida, Sorl1, Mapk10, Itgb8, Ndufc2, Slc6a17, Slc35g2, Lrrc10b, Macroh2a2, Mfsd6l, Pnrc1, Trib1, Pdk3, Gm21244, Wdr90, Ffar3, Chpf2, Nkx2-2,
Tiparp, Naa20, Chic1, Bcl6b, Oga, Nipal1, Slc35a2, Slitrk6, Crybb3, Ldlr, Gng12, Bag3, Hsd3b7, Tnfrsf9, Ccar1, Gpx2, Pcsk2, Fkbp1b, Ppp1r10, Chd7, Vgf, Tmtc1, Dad1, Tubb2a, H2-T23,
Spred3, Midn, Meltf, C2cd4a, Tob1, Slc23a2, Srsf1, Slc25a25, Mllt11, G6pc2, C2cd4b, Vrk1, Gusb, Ift57, Zc3h3, Gng4, Galr1, Ier3, Ckb, Crem, Ddx46, Phlda1, Pgam1-ps2, Ubr4, St18,
Tnfrsf23, Me3, Ffar1, Lbh, Tceal8, Ttyh1, Entpd3, Cebpd, Iapp, Pdx1, Tent5a, Akap13, Prss53, Sgpp2, Plat, Fer1l6, Sik1, Scel, Ppme1, Btbd8, Txnip, Stom, Sowahc, Alcam, Rap1b,
Dapl1, Cd47, Ucp2, Npepl1, Unc13a, Herc4, Gcnt2, Dusp5, Spc25, Ptpn13, Ctnnal1, Tspan15, Armc10, Irs2, Syt13, Sfpq, Upf3b, Dhrs7, Slc37a4, Ppat, Sfxn2, Btg2, Stk35, Fos, Pmvk,
Nr4a2, Tmc7, Ppp6r1, Lmo7, Ins2, Wipi1, Glrx, Dmpk, Nt5c3, Hnrnpa2b1, Cbarp, Loxl2, Hap1, Castor2, Dnajc24, Chst11, Syt5, Apbb1, Sez6l2, Cbs, Tuba4a, Tubb6, Pfkfb3, Errfi1, Ccnd1,
H2bc4, Pdyn, Lgals3bp, Rimbp2, Ptprn, AC152063.15, Cad, Ube2n, Hcar2, Stk26, Hddc3, Odc1, Ugt1a9, Cltrn, Ncald, Scg3, Hk1, Septin9, Th, Ggt7, Isl1, Pde10a, Frk, Cerk, Lrp8,
Usp35, Elf3, Abcd3, Amigo3, Rspo4, Slc44a3, Tsc22d1, Fosl2, Muc4, Hsd3b2, Etv1, Adra2a, Stk32a, Actr1b, Fam167a, Phactr1, Rgs17, Sec23ip, Rgs4, Tubb4b, Zfp92, Wdr6, Tmem215, Ntrk2, Bmp1,
Rbm20, Mthfd1l, Atp1a1, Hnrnph2, Maged1, Srsf3, Anxa5, Pde1c, Gale, Upp1, Rgs9, Nptx2, Fh1, Bhlhb9, Bnip3l, Fbp2, Rph3al, Kdm2b, Inpp5f, Pkm, Chgb, Pitpnm1, Tuba1a, Pcsk1, Wnk4,
Scn3a, Zfp207, Gpd2, Pam, Dusp10, Tmem127, Clic1, Dffb, Aopep, Gabbr2, Mafa, Tpm4, Star, Dclk1, Anxa4, Ins1, Ovol2, Trpc1, Megf9, Tmem163, Sorbs2, Junb, Gucy2c, Diras2, Tmem71

Down-regulated or lower (250):
A930011G23Rik, Aars1, Abcg1, Adi1, Agap1, Agpat3, Agpat4, Ahi1, Aimp1, Akap19, Akna, Aldh1l2, Aldh6a1, Angptl6, Ankmy2, Arhgef2, Arhgef28, Arnt2, Ascc2, Atf4, Atf6, Atp2a2, Avpi1, Bend7, Bmi1,
C1qbp, Cacybp, Calr, Camk1d, Ccdc47, Ccdc88a, Ccng1, Cebpg, Cep126, Chchd10, Chd5, Clasp1, Cln3, Cln6, Cobll1, Col14a1, Crebrf, Creld2, Crocc, Csde1, Ctso, Cyb5r1, Cyp4f39, Dbp, Dcaf12l1,
Dcdc2a, Ddit3, Dennd4a, Derl1, Derl3, Dnaja3, Dnajb9, Dock5, Dpysl2, Eea1, Eif4b, Eif5, Entpd2, Eprs1, Ercc6l2, Erlin1, Faf1, Fam169a, Fam171b, Fbxl4, Fibp, Fkbp5, Flrt1, Fnip2, Ghitm,
Git1, Glul, Gm10182, Gm12258, Gnai2, Got1, Gpcpd1, Gpr155, Grb10, Grn, Gsto1, Hdac11, Herpud1, Hfe, Hmgn2, Hmgxb4, Hsp90aa1, Hspa5, Hspa8, Hspa9, Hspd1, Hspe1, Idh2, Idua, Ift172,
Igdcc4, Rif1, Insyn2a, Itgb5, Jade2, Jph3, Kcmf1, Kcnh2, Kdm7a, Kif13a, Kiz, L1cam, Leprotl1, Lonp1, Lonrf2, Lrp13, Lsm14a, Lyar, Map1b, Marveld1, Mbtps2, Mcoln1, Mettl9, Mideas, Mipol1,
Mknk1, Mreg, Mtmr3, Myo18a, N4bp2l1, Naaa, Nabp1, Ncam1, Nfe2l1, Nrf1, Nhlrc3, Niban1, Noc2l, Myc, Nr1d2, Nrcam, Nrip1, Nrip2, Nucks1, Nup160, Osbpl2, Paqr3, Pard3b, Pcbp2, Pcsk6, Pdia4,
Pla2g2f, Plekha5, Pmm1, Pparg, Ppip5k2, Ppp1r15a, Prrc2b, Psmg2, Ptk2, Ptprm, Qtman, R3hdm2, Rab37, Rab39b, Rasd2, Rcbtb1, Reep6, Rgs3, Rhbdd1, Rmnd5a, Rnf115, Robo1, Rora, Rpusd1, Rragd,
Rrm2b, Sars1, Scaf11, Sdf2l1, Sel1l, Selenow, Sema5a, Septin3, Septin5, Setx, Sirpa, Slc1a4, Slc20a1, Slc25a36, Slc35d3, Slc38a7, Slc3a2, Slc46a3, Slc5a6, Slc6a9, Slc7a1, Smarcd2, Smim10l1, Sphk2, Ssrp1,
Sstr3, St13, St3gal3, Stard3nl, Stard5, Stau2, Stbd1, Steap1, Strbp, Sult1c2, Sun2, Syngap1, Tbc1d31, Tbc1d8, Tcea1, Tef, Tenm2, Tenm4, Tex264, Them4, Thra, Tmem62, Tns2, Trib3, Trp53inp1,
Tsga10, Ttll10, Uaca, Uap1l1, Ubap1l, Usp11, Vapa, Vars1, Vdac3, Vipr2, Vps11, Washc2, Wnt4, Xpot, Xpr1, Yars1, Zbtb47, Zc3h14, Zdhhc2, Zfp346, Zfp362, Zfyve9, Zmiz2, Zyg11b

Gene set: Cultured Low Ambient Glucose GSE58384 1
Study: GSE58384
